I-BRD9
Homo sapiens, Enrichr library LINCS L1000 Chem Pert Consensus Sigs

Set type: genes differentially expressed after treatment with a drug or compound
Resource: https://maayanlab.cloud/sigcom-lincs/#/Download

Up-regulated or higher (245):
PCTP, USP22, P2RX5, PLEKHF2, FXYD6, FCER1G, CAST, CDKN2C, SYNE2, ADGRF5, CCDC85B, DEFA5, SLITRK5, SLC35F2, ANXA3, XAF1, GATA3, NUP85, VGLL4, PDE8B, NDNF, OLFM4, ANKMY2, HPCAL1, BNC2,
DNAJA3, SMAD1, HCFC1R1, VAMP1, CADPS2, MMP1, NAP1L2, ARMCX3, SSX2IP, NELL1, PUDP, TCEAL2, TUBA4A, ZBED8, SLBP, NR2F1, ACAT2, MAP4K3, PDGFD, DCHS1, TMEM176B, FCGBP, LYZ, NR3C2, SPRY2,
TMEM100, HMGCS1, CDK1, CDH5, MARCKSL1, SPRY1, AMPH, SPINK4, PRPS2, MXRA7, SCCPDH, GPD1L, ALCAM, CPE, HSD17B11, STXBP2, CCK, ALOX5, GALNT10, PLS1, PDE8A, XK, TRIB2, UCP2, RGS13,
TFPI, SGCE, MAF, TSFM, TXNDC9, EPHA3, MCAM, HOXD1, TYROBP, TRMT5, PARP2, RAP1GDS1, TBC1D4, ANKRD46, GALC, CX3CR1, KHDRBS3, ACOT9, PEG10, PDGFRL, SPARCL1, TIMM17B, CLCN4, KCNK12, SH3GL2,
SRPX, CDC50A, C7, HNRNPH3, CEBPB, ARHGAP32, GIMAP6, ISOC1, GUCY1B1, CNIH3, NUAK1, PNMA8A, CREG1, SYNGR2, TIMM22, SLC29A2, SOBP, RGCC, SLC25A46, PLXNC1, SST, NID2, LRRC17, KCTD12, CLGN,
CIAPIN1, NPY, RNASE1, ADGRL2, IRS1, PRKD3, TBL1X, CHN2, PRKCA, MBNL1, AASDHPPT, PFN2, TFPI2, MFAP3L, CHL1, NEFH, EEF1A2, LYRM2, COPS7A, NEFM, HERC5, ARMCX2, SORL1, EFR3A, PLAT,
EFNB2, SLC17A6, TMED5, PLAC8, AKR1B1, SCG5, FGL2, ATP1A2, ERAP1, VWF, ITM2A, SLC25A13, GATM, AHNAK2, C2CD5, WASL, FABP4, LRIG1, DACT1, PLS3, NR2F2, PLA2G4A, ZFPM2, PKIA, STMN1,
SLC75A1, CXCL9, F3, CRYZ, C1QA, CYP51A1, ZG16, MUC2, SNRNP25, CD93, PRKAR2B, OXA1L, CADM1, SPON2, TSPAN12, DPY19L1, TPBG, EVI2A, SC5D, CHRM3, RFC5, RAB14, IL13RA1, HPRT1, GBP1,
SLC27A3, KCNK1, BHLHE41, ELOVL2, SLC25A15, SPIN1, BEX4, PRKAR2A, CPVL, G0S2, RHOBTB3, ISL1, PTPRD, TCF21, SIKE1, PUF60, CRBN, CLCA1, EBAG9, PRKX, GLUL, RRAGA, TMEM106C, PCDH17, TSPYL5,
TIMM9, CILP, C1QB, SI, CD163, MYH10, A2M, GPR37, FERMT2, CDCA4, IFRD2, RAB15, HHEX, MTUS1, AOPEP, GNG11, ARL6IP1, SLC35D1, SUB1, MATN2

Down-regulated or lower (248):
CRYAB, HSPB1, LGALS2, PTX3, SKAP1, IL6R, HK1, EGR3, PCNA, EMX2, RPS6KA5, MT1M, SNRPB, XYLT1, CLTB, CRIP1, FADS2, DSG3, CDK2AP1, IGFBP3, PTBP3, AZGP1, PDZK1IP1, RAB11FIP1, SPRR1A,
DNTT, RAB38, RAB40B, ADAMTS1, EIF1AY, ZMYND8, RNH1, LSM1, SCGB1D2, TP63, CA12, KRT14, OSBPL2, IL32, KLK10, SNX1, MPHOSPH8, GRB7, CLEC3B, CXCL1, DSG1, RHOB, SLC16A1, TMEM45A, MPC2,
GSTA4, C1RL, STC2, KRT6A, ITK, ELF3, ZMYM2, RPS5, SPINK5, DYNLL1, HOXB2, CHRDL1, PERP, TPM2, S100A7, HSPB8, PCBP4, TSPAN1, CALML3, CXCL2, TALDO1, DEGS1, AQP3, TRPM4, ELN,
COPZ2, HAS1, CXCL3, PENK, TOX3, KLK11, DMAC2L, TM4SF1, CPB1, PIGB, CHIC2, S100A2, JUND, AKAP8, ACTC1, DKK2, FAR2, FAM117A, DCLK1, ATF3, CSTA, KLK8, CEP57, FASN, COXFA4L2,
PIM1, DSP, ENPP2, KCMF1, NPR3, ADGRG2, RELB, IRAK3, LZTS3, KLK13, TLR4, FKBP11, ITM2C, IGFBP6, NISCH, RHCG, BATF, BSG, SERPINA5, KDM5D, NCOA4, P3H2, MAST4, KLK7, HOPX,
PLCB1, TNFAIP3, AGTR1, PRDX1, PRNP, SPRR1B, EMP1, VPS37B, KRT6B, KCNE4, LYPD3, CCN5, BIN1, ALDH1A3, SCGB2A2, TSPO, HLA-DMA, CLPX, LRBA, CXCL8, EIF4EBP1, RPS4Y1, TIMM13, IFITM1, SLC6A8,
IVNS1ABP, TBX3, KRT23, RND3, ALDH3A2, SERPINA3, KCTD14, IDH3B, SELENOP, KLF4, CALB1, FOSL1, FOSB, CD200, ADD3, KRT16, DMPK, SFN, FERMT1, SORBS2, NTRK2, TACSTD2, APOLD1, RAB25, PIP,
GRIA2, CLCA2, PDHX, SPRR2B, TMEM230, RCAN1, SLPI, TFAP2C, DNAJB6, ELOC, FCER1A, ANO3, KLF6, KRT17, NDUFA10, PYGB, TGFBI, SOX11, KRT15, GSTP1, LGALS4, NOP56, RNF167, PRKCH, SCD5,
MTA1, KLK5, EHF, SHC1, MLPH, COL6A1, KRT5, DEFB1, FXYD3, SERPINB2, ALDH3A1, PIK3R3, MYC, ANPEP, RIPK4, PGC, PI3, NSFL1C, CCL20, SOX4, CYBRD1, RNF44, S100A9, S100A4, ACSL1,
S100A8, CXCL5, SPRR3, ZNF652, TF, LY6D, LAMC2, TPSB2, LTB, S100A14, SCNN1A, TUT7, CD52, CEACAM1, IFITM3, BCL11A, SH3BP4, FASTKD5, JADE2, AKR1C3, SDC4, CLDN7, APOBEC3G
